Gene list: biperiden-5279
Species: Homo sapiens
Database: Harmonizome dataset CMAP Signatures of Differentially Expressed Genes for Small Molecules
Set type: small molecule perturbation
Association: gene-small molecule associations by differential expression of gene following small molecule perturbation
Measurement: gene expression by microarray

Increased expression (100):
- KCNAB1 (potassium voltage-gated channel subfamily A regulatory beta subunit 1)
- MTAP (methylthioadenosine phosphorylase)
- GREB1L (GREB1 like retinoic acid receptor coactivator)
- NHERF2 (NHERF family PDZ scaffold protein 2)
- MMP11 (matrix metallopeptidase 11)
- PRMT2 (protein arginine methyltransferase 2)
- DLX2 (distal-less homeobox 2)
- BTN3A1 (butyrophilin subfamily 3 member A1)
- GPR137 (G protein-coupled receptor 137)
- RAPGEF5 (Rap guanine nucleotide exchange factor 5)
- SIRT5 (sirtuin 5)
- ZNF446 (zinc finger protein 446)
- KRT75 (keratin 75)
- CSF1 (colony stimulating factor 1)
- DOCK6 (dedicator of cytokinesis 6)
- ZNF518A (zinc finger protein 518A)
- PIM1 (Pim-1 proto-oncogene, serine/threonine kinase)
- ARFGEF2 (ARF guanine nucleotide exchange factor 2)
- CD83 (CD83 molecule)
- SMAD1 (SMAD family member 1)
- MAF (MAF bZIP transcription factor)
- ALOX5 (arachidonate 5-lipoxygenase)
- HS3ST2 (heparan sulfate-glucosamine 3-sulfotransferase 2)
- CD3D (CD3 delta subunit of T-cell receptor complex)
- ZNF345 (zinc finger protein 345)
- DUSP1 (dual specificity phosphatase 1)
- MFAP3L (microfibril associated protein 3 like)
- PRKAR2A (protein kinase cAMP-dependent type II regulatory subunit alpha)
- DRD2 (dopamine receptor D2)
- DCAF4 (DDB1 and CUL4 associated factor 4)
- SSX1 (SSX family member 1)
- IFT54 (intraflagellar transport 54)
- UBXN1 (UBX domain protein 1)
- IL18 (interleukin 18)
- ZNF440 (zinc finger protein 440)
- PDE6C (phosphodiesterase 6C)
- ARNT (aryl hydrocarbon receptor nuclear translocator)
- CCL19 (C-C motif chemokine ligand 19)
- GTF2A1 (general transcription factor IIA subunit 1)
- KRT8 (keratin 8)
- FOXG1 (forkhead box G1)
- COPA (coat protein complex I subunit alpha)
- CFAP70 (cilia and flagella associated protein 70)
- ATG10 (autophagy related 10)
- HDLBP (high density lipoprotein binding protein)
- GRTP1 (growth hormone regulated TBC protein 1)
- KANSL1L (KAT8 regulatory NSL complex subunit 1 like)
- PIAS2 (protein inhibitor of activated STAT 2)
- RAPSN (receptor associated protein of the synapse)
- GNA15 (G protein subunit alpha 15)
- CEACAM5 (CEA cell adhesion molecule 5)
- DMXL2 (Dmx like 2)
- CDKN2D (cyclin dependent kinase inhibitor 2D)
- OGFR (opioid growth factor receptor)
- PGAM2 (phosphoglycerate mutase 2)
- PRUNE2 (prune homolog 2 with BCH domain)
- SVIL (supervillin)
- SLC5A1 (solute carrier family 5 member 1)
- CASP2 (caspase 2)
- STK24 (serine/threonine kinase 24)
- MYB (MYB proto-oncogene, transcription factor)
- NTNG1 (netrin G1)
- PDLIM7 (PDZ and LIM domain 7)
- CDHR2 (cadherin related family member 2)
- GOLGA8A (golgin A8 family member A)
- TRIO (trio Rho guanine nucleotide exchange factor)
- ZNF551 (zinc finger protein 551)
- TGM4 (transglutaminase 4)
- ASIC1 (acid sensing ion channel subunit 1)
- COL19A1 (collagen type XIX alpha 1 chain)
- UGT2B15 (UDP glucuronosyltransferase family 2 member B15)
- KIF1C (kinesin family member 1C)
- CEACAM6 (CEA cell adhesion molecule 6)
- MEF2D (myocyte enhancer factor 2D)
- ADH7 (alcohol dehydrogenase 7 (class IV), mu or sigma polypeptide)
- DVL2 (dishevelled segment polarity protein 2)
- GNAT2 (G protein subunit alpha transducin 2)
- DIO2 (iodothyronine deiodinase 2)
- SYT5 (synaptotagmin 5)
- SLC39A9 (solute carrier family 39 member 9)
- LIF (LIF interleukin 6 family cytokine)
- SDC3 (syndecan 3)
- SULT1E1 (sulfotransferase family 1E member 1)
- GP2 (glycoprotein 2)
- AMACR (alpha-methylacyl-CoA racemase)
- DMP1 (dentin matrix acidic phosphoprotein 1)
- NDUFA2 (NADH:ubiquinone oxidoreductase subunit A2)
- ZXDB (zinc finger X-linked duplicated B)
- C3 (complement C3)
- TCN1 (transcobalamin 1)
- PAX8 (paired box 8)
- ARID3B (AT-rich interaction domain 3B)
- TBC1D22A (TBC1 domain family member 22A)
- SLC7A8 (solute carrier family 7 member 8)
- ADAM8 (ADAM metallopeptidase domain 8)
- OLFML2A (olfactomedin like 2A)
- RAC2 (Rac family small GTPase 2)
- CYP4B1 (cytochrome P450 family 4 subfamily B member 1)
- ZNF76 (zinc finger protein 76)
- COL5A2 (collagen type V alpha 2 chain)

Decreased expression (97):
LAX1 MMP15 KLHL25 OR12D2 PDE6B GTPBP2 NEUROD4 LOC257152 FRMD1 QPCTL PLEKHA2 LMO2 CRABP1 CDKL3 RUNDC3B ZNF747 PTGER2 YY2 SELENOP LRRC61 USP27X LOC100286895 YIF1B FLJ11710 CYP2B7P
HLCS RAB3IL1 PLAC1 MYL5 FADS2 BLNK ZSCAN26 LHX1 CUL9 PCDHB13 OVOL1 CFAP69 C1orf21 H4C5 SIGLEC15 AMPD1 USB1 EDAR CATSPERZ MC1R CIDEC TMEM212 GNG13 TNFSF18 NPM3
ABL2 STRA6 P2RY1 GAS2 TGFBR1 GUCY1B2 BCAS1 GPR27 PENK SCGB2A2 XYLT1 RPL10L CDK6 OCA2 LIME1 BMP10 ACTL8 CPA4 IL2RG OR2B6 ARL15 FGL1 OSGIN1 PLEKHO2 TRMT44
INPP1 SDS DNM3 CD82 TEX14 DGAT1 DMTN CNTN1 KIF5A SETD1A ONECUT2 ACSL4 POU4F2 PDE12 CLDN1 ECHDC3 CES3 TUBA3D TESK1 ABI3BP MYOZ3 ADTRP
